# dexamethasone mus musculus gpl81 gds250 chdir

Organism: Mus musculus
Source: Enrichr library Drug Perturbations from GEO 2014
Set type: genes differentially expressed after treatment with a drug or compound
Resource: http://www.ncbi.nlm.nih.gov/geo/

Up-regulated or higher (126):
- 102098_AT
- Acta1 (actin alpha 1, skeletal muscle)
- Acta2 (actin alpha 2, smooth muscle, aorta)
- Actb (actin, beta)
- Actc1 (actin, alpha, cardiac muscle 1)
- Actg1 (actin, gamma, cytoplasmic 1)
- Actg2 (actin, gamma 2, smooth muscle, enteric)
- AI153421
- Akr1a1 (aldo-keto reductase family 1, member A1)
- Anxa6 (annexin A6)
- B2m (beta-2 microglobulin)
- Ca2 (carbonic anhydrase 2)
- Cd74 (CD74 antigen (invariant polypeptide of major histocompatibility complex, class II antigen-associated))
- Col1a1 (collagen, type I, alpha 1)
- Col1a2 (collagen, type I, alpha 2)
- Col3a1 (collagen, type III, alpha 1)
- Coro1c (coronin, actin binding protein 1C)
- Csrp1 (cysteine and glycine-rich protein 1)
- Cxcl12 (C-X-C motif chemokine ligand 12)
- Eef1a1 (eukaryotic translation elongation factor 1 alpha 1)
- Eef2 (eukaryotic translation elongation factor 2)
- Emp3 (epithelial membrane protein 3)
- Eng (endoglin)
- Enpep (glutamyl aminopeptidase)
- Erdr1x (erythroid differentiation regulator 1 x)
- Fbn1 (fibrillin 1)
- Fhl1 (four and a half LIM domains 1)
- Fkbp1a (FK506 binding protein 1a)
- Fscn1 (fascin actin-bundling protein 1)
- Ftl1-ps2 (ferritin light polypeptide, pseudogene 2)
- Gapdh (glyceraldehyde-3-phosphate dehydrogenase)
- Gja1 (gap junction protein, alpha 1)
- Gja4 (gap junction protein, alpha 4)
- Gm12191 (predicted gene 12191)
- Gm15772 (predicted gene 15772)
- Gnai2 (G protein subunit alpha i2)
- Gsto1 (glutathione S-transferase omega 1)
- H19 (H19, imprinted maternally expressed transcript)
- H2-D1 (histocompatibility 2, D region locus 1)
- H2-K1 (histocompatibility 2, K1, K region)
- H2-K2 (histocompatibility 2, K region locus 2)
- H2-Q7 (histocompatibility 2, Q region locus 7)
- Hsp90ab1 (heat shock protein 90 alpha (cytosolic), class B member 1)
- Hspd1 (heat shock protein 1 (chaperonin))
- Igf2 (insulin-like growth factor 2)
- Igkv6-23 (immunoglobulin kappa variable 6-23)
- Jund (jun D proto-oncogene, AP-1 transcription factor subunit)
- Krt4 (keratin 4)
- Ldha (lactate dehydrogenase A)
- Lgals1 (lectin, galactose binding, soluble 1)
- Lpcat1 (lysophosphatidylcholine acyltransferase 1)
- Lyz2 (lysozyme 2)
- Macf1 (microtubule-actin crosslinking factor 1)
- Maged1 (MAGE family member D1)
- Maged2 (MAGE family member D2)
- Marcksl1 (MARCKS-like 1)
- Mcam (melanoma cell adhesion molecule)
- Mcm5 (minichromosome maintenance complex component 5)
- Meox2 (mesenchyme homeobox 2)
- Mest (mesoderm specific transcript)
- Muc1 (mucin 1, transmembrane)
- Myh9 (myosin, heavy polypeptide 9, non-muscle)
- Myl7 (myosin, light polypeptide 7, regulatory)
- Naca (nascent polypeptide-associated complex alpha polypeptide)
- Nedd4 (neural precursor cell expressed, developmentally down-regulated 4)
- Nfib (nuclear factor I/B)
- Nfix (nuclear factor I/X)
- Notch3 (notch 3)
- Nrep (neuronal regeneration related protein)
- Nucleolin (nucleolin multifunctional protein)
- Plac8 (placenta-specific 8)
- Plac9 (placenta specific 9)
- Plk2 (polo like kinase 2)
- Polr2m (polymerase (RNA) II (DNA directed) polypeptide M)
- Prdx2 (peroxiredoxin 2)
- Ptma (prothymosin alpha)
- Ptms (parathymosin)
- Ptov1 (prostate tumor over expressed gene 1)
- Rack1 (receptor for activated C kinase 1)
- Ralb (Ras like proto-oncogene B)
- Rarres2 (retinoic acid receptor responder (tazarotene induced) 2)
- Rbp1 (retinol binding protein 1, cellular)
- Rpl10 (ribosomal protein L10)
- Rpl18 (ribosomal protein L18)
- Rpl19 (ribosomal protein L19)
- Rpl21 (ribosomal protein L21)
- Rpl27a (ribosomal protein L27A)
- Rpl28 (ribosomal protein L28)
- Rpl3 (ribosomal protein L3)
- Rpl7a (ribosomal protein L7A)
- Rplp0 (ribosomal protein lateral stalk subunit P0)
- Rps10 (ribosomal protein S10)
- Rps11 (ribosomal protein S11)
- Rps12 (ribosomal protein S12)
- Rps15a (ribosomal protein S15A)
- Rps19 (ribosomal protein S19)
- Rps23 (ribosomal protein S23)
- Rps24 (ribosomal protein S24)
- Rps27rt (ribosomal protein S27, retrogene)
- Rps28 (ribosomal protein S28)
- Rps3a1 (ribosomal protein S3A1)
- Rps4x (ribosomal protein S4, X-linked)
- S100a11 (S100 calcium binding protein A11)
- Scd1 (stearoyl-Coenzyme A desaturase 1)
- Septin4 (septin 4)
- Serpinh1 (serine (or cysteine) peptidase inhibitor, clade H, member 1)
- Sf3a2 (splicing factor 3a, subunit 2)
- Sox18 (SRY (sex determining region Y)-box 18)
- Sox4 (SRY (sex determining region Y)-box 4)
- Sprr2a2 (small proline-rich protein 2A2)
- Sprr2b (small proline-rich protein 2B)
- Srsf2 (serine and arginine-rich splicing factor 2)
- Tagln (transgelin)
- Tgfb1i1 (transforming growth factor beta 1 induced transcript 1)
- Tie1 (tyrosine kinase with immunoglobulin-like and EGF-like domains 1)
- Tmem109 (transmembrane protein 109)
- Tmsb10 (thymosin beta 10)
- Tnc (tenascin C)
- Lcp1 (lymphocyte cytosolic protein 1)
- Tpm1 (tropomyosin 1, alpha)
- Trim28 (tripartite motif-containing 28)
- Tuba1b (tubulin, alpha 1B)
- Tuba1c (tubulin, alpha 1C)
- Tubb2a (tubulin, beta 2A class IIA)
- Tubb5 (tubulin, beta 5 class I)
- Ywhaz (tyrosine 3-monooxygenase/tryptophan 5-monooxygenase activation protein, zeta polypeptide)

Down-regulated or lower (118):
- Acaa2 (acetyl-CoA acyltransferase 2)
- Adrb2 (adrenergic receptor, beta 2)
- Ager (advanced glycosylation end product-specific receptor)
- AI506816 (expressed sequence AI506816)
- Alas2 (aminolevulinic acid synthase 2, erythroid)
- Aldh1a1 (aldehyde dehydrogenase family 1, subfamily A1)
- Aldh2 (aldehyde dehydrogenase 2, mitochondrial)
- Anxa1 (annexin A1)
- Anxa2 (annexin A2)
- Atp6v1a (ATPase, H+ transporting, lysosomal V1 subunit A)
- Bcl2l1 (BCL2-like 1)
- Bex4 (brain expressed X-linked 4)
- Calm2 (calmodulin 2)
- Ccn2 (cellular communication network factor 2)
- Cd9 (CD9 antigen)
- Cdkn1c (cyclin dependent kinase inhibitor 1C)
- Cebpa (CCAAT/enhancer binding protein alpha)
- Clic4 (chloride intracellular channel 4)
- Col4a2 (collagen, type IV, alpha 2)
- Csrp2 (cysteine and glycine-rich protein 2)
- Ctsh (cathepsin H)
- Cyp4b1 (cytochrome P450, family 4, subfamily b, polypeptide 1)
- Cyth3 (cytohesin 3)
- Ddb1 (damage specific DNA binding protein 1)
- Ddit4 (DNA-damage-inducible transcript 4)
- Dock9 (dedicator of cytokinesis 9)
- Dpep1 (dipeptidase 1)
- Dstn (destrin)
- Dusp1 (dual specificity phosphatase 1)
- Eif1 (eukaryotic translation initiation factor 1)
- Eln (elastin)
- Elovl5 (ELOVL fatty acid elongase 5)
- Errfi1 (ERBB receptor feedback inhibitor 1)
- F2r (coagulation factor II thrombin receptor)
- Fdx1 (ferredoxin 1)
- Fkbp5 (FK506 binding protein 5)
- Fos (Fos proto-oncogene, AP-1 transcription factor subunit)
- Foxo3 (forkhead box O3)
- Gadd45b (growth arrest and DNA-damage-inducible 45 beta)
- Glul (glutamate-ammonia ligase)
- Gm10845 (predicted gene 10845)
- Gm15421 (predicted gene 15421)
- Gm9292 (predicted gene 9292)
- Gpx3 (glutathione peroxidase 3)
- Gsn (gelsolin)
- Gstm1 (glutathione S-transferase, mu 1)
- H2ac23 (H2A clustered histone 23)
- Hbb-bs (hemoglobin, beta adult s chain)
- Hopx (HOP homeobox)
- Hp (haptoglobin)
- Hpcal1 (hippocalcin-like 1)
- Idh2 (isocitrate dehydrogenase 2 (NADP+), mitochondrial)
- Igfbp3 (insulin-like growth factor binding protein 3)
- Igfbp6 (insulin-like growth factor binding protein 6)
- Itm2b (integral membrane protein 2B)
- Kank3 (KN motif and ankyrin repeat domains 3)
- Klf9 (Kruppel-like transcription factor 9)
- Krt19 (keratin 19)
- Lama4 (laminin, alpha 4)
- Laptm4a (lysosomal-associated protein transmembrane 4A)
- Lcn2 (lipocalin 2)
- Lmo7 (LIM domain only 7)
- Lox (lysyl oxidase)
- Lpl (lipoprotein lipase)
- Ly6a (lymphocyte antigen 6 family member A)
- Ly6c2 (lymphocyte antigen 6 family memberC2)
- M17327
- Maf1 (MAF1 homolog, negative regulator of RNA polymerase III)
- Map1lc3b (microtubule-associated protein 1 light chain 3 beta)
- Map3k6 (mitogen-activated protein kinase kinase kinase 6)
- Marcks (myristoylated alanine rich protein kinase C substrate)
- Mt1 (metallothionein 1)
- Mt2 (metallothionein 2)
- Mxd4 (Max dimerization protein 4)
- Napsa (napsin A aspartic peptidase)
- Ndufa7 (NADH:ubiquinone oxidoreductase subunit A7)
- Nedd4l (neural precursor cell expressed, developmentally down-regulated gene 4-like)
- Nek7 (NIMA (never in mitosis gene a)-related expressed kinase 7)
- Nfkbia (nuclear factor of kappa light polypeptide gene enhancer in B cells inhibitor, alpha)
- Npc2 (NPC intracellular cholesterol transporter 2)
- Nt5dc2 (5'-nucleotidase domain containing 2)
- Peg3 (paternally expressed 3)
- Pip4k2c (phosphatidylinositol-5-phosphate 4-kinase, type II, gamma)
- Pla2g12a (phospholipase A2, group XIIA)
- Plp2 (proteolipid protein 2)
- Pnpla2 (patatin-like phospholipase domain containing 2)
- Prdx6 (peroxiredoxin 6)
- Prdx6b (peroxiredoxin 6B)
- Ptp4a1 (protein tyrosine phosphatase 4a1)
- Rbx1 (ring-box 1)
- Rgcc (regulator of cell cycle)
- Rhob (ras homolog family member B)
- Rin2 (Ras and Rab interactor 2)
- Rnf141 (ring finger protein 141)
- Rnf145 (ring finger protein 145)
- Rpl41 (ribosomal protein L41)
- Rsrp1 (arginine/serine rich protein 1)
- Selenbp1 (selenium binding protein 1)
- Serinc3 (serine incorporator 3)
- Sesn1 (sestrin 1)
- Sftpb (surfactant associated protein B)
- Sftpc (surfactant associated protein C)
- Sgk1 (serum/glucocorticoid regulated kinase 1)
- Xdh (xanthine dehydrogenase)
- Sprr1b (small proline-rich protein 1B)
- Ssr3 (signal sequence receptor, gamma)
- Tax1bp1 (Tax1 (human T cell leukemia virus type I) binding protein 1)
- Timp3 (tissue inhibitor of metalloproteinase 3)
- Tinagl1 (tubulointerstitial nephritis antigen-like 1)
- Tmod3 (tropomodulin 3)
- Tsc22d1 (TSC22 domain family, member 1)
- Txn1 (thioredoxin 1)
- Txnip (thioredoxin interacting protein)
- Ubb (ubiquitin B)
- Vamp8 (vesicle-associated membrane protein 8)
- Vapa (vesicle-associated membrane protein, associated protein A)
- Ybx1 (Y box protein 1)
- Zbtb16 (zinc finger and BTB domain containing 16)

Study: GDS250
